Set: CD44 KD human GSE20914 sample 2612
Species: Homo sapiens
Database: Enrichr library Gene Perturbations from GEO
Study: GSE20914
Set type: genes differentially expressed after knockdown, knockout, mutation or overexpression of the named gene
Resource: http://www.ncbi.nlm.nih.gov/geo/

Up-regulated or higher (419):
A1BG ABCA4 ABCB9 ACSBG1 ACSM5 ACTL7B ACTN2 ACTRT2 ADIRF AFP AGRP AGXT2 AKAP9 AMDHD1 ANGPTL3 ANK2 ANKIB1 ANKRD13C ANO6 AOC4P AP1S3 AQP3 AR ARHGAP30 ARHGEF28
ARMC2 ATF5 ATP6V1B1 B3GNT6 BCL6B BCORP1 BDKRB1 BDKRB2 BEST1 BHMT BLVRA BTC BTK C10orf143 C11orf21 C11orf86 C12orf42 C1D C2orf78 C4orf17 CALB2 CALHM3 CALM1 CAPN6 CARD9
CBR3 CCDC83 CCL2 CCL23 CD1A CD1C CD200R1 CD22 CD244 CD27 CD69 CD70 CD72 CDCA8 CELF3 CEMIP2 CEP89 CFAP157 CHAT CHRNA9 CIB4 CLDN22 CMYA5 CNKSR2 COL14A1
COL1A2 COL4A6 COLQ COQ8B CROCCP3 CSMD2 CSTA CYTH4 DAZ2 DBIL5P2 DDIT3 DDIT4 DDIT4L DES DHRS2 DLK1 DMRTC1B DMTN DNAJB7 DNAJC17 DNASE1L2 DOC2B DRD5P2 DSC2 DUOX2
DUSP10 DUSP13B DUSP21 E2F7 ECPAS EDAR EFCAB14 EFNA3 EFNB2 EIF4EBP2 ELAVL1 ELP1 ENPP4 ENTHD1 EP300 EPB41L4A-AS2 EPHA6 ERICH6 ERV9-1 ESPNL EVI2A FAM169A FAM181B FAM222A FAM236A
FCN1 FFAR3 FGF11 FGF19 FHDC1 FLJ25715 FLJ45248 FNDC4 FRAT1 FRG2 FRMD4B FUT3 GBGT1 GCM1 GCNT3 GDAP1L1 GGTA1P GLI1 GLYAT GOLPH3L GPER1 GPLD1 GPR183 GPR68 GPRASP1
GPRC5D GPSM2 GREM2 GRP GSDMA GSTA1 GUSBP10 H6PD HBZ HCG27 HES1 HEY1 HLA-DRA HOXA2 HRG HSFX1 HSPA9 HTR4 IFI27 IFI44 IFITM1 IFNLR1 IGF1 IGF2 IGHM
IGK IL1B IL2 IL20RB IL21R IL4 IL6 INGX INHBA INSL5 ITGB3 KAZALD1 KCND1 KCNF1 KCNJ4 KIF2A KIR3DX1 KLF2 KLHDC7B KLHL6 KLRC2 KRR1 KRTAP13-4 LAMA1 LGALS2
LGI1 LGSN LIAT1 LINC00324 LINC01016 LINC01101 LINC01530 LITAF LOC100130744 LOC100505841 LOC101928837 LOC101929412 LOC101929680 LOC143286 LOC151174 LOC162137 LOC253842 LOC286297 LOC401433 LOC440173 LOC441204 LOC554207 LONRF1 LONRF2 LORICRIN
LTB LTC4S LY6D LYPD8 LYRM4 MACROH2A2 MAG MAPK8IP2 MB MC2R MED14 MGC16275 MIR9-3HG MKX MMP1 MMP15 MMP2 MNS1 MPIG6B MPPED1 MROH5 MS4A7 MYBPH MYNN MYO1G
MYRF-AS1 NCKIPSD NEDD4 NOVA2 NOX5 NPHP1 NR1I3 NUDT9P1 NUPR1 OAS1 OLAH OMP OR1N2 OR2T5 OR51B2 OR6Y1 OTUD1 OXGR1 PACS1 PADI3 PALM3 PBK PCBP3 PCDHB6 PCK2
PDE6A PDE8B PDE9A PHC2 PIK3AP1 PJVK PKD1L1 PLCD4 PLPP7 POU3F4 PPBPP2 PPP1R12A PPP1R1B PPP2R5A PRAP1 PRG2 PRR11 PRR21 PRTFDC1 PRXL2A PSAT1 PSMG3-AS1 PTGDS PTGER1 PTPDC1
PTPN20 PXDN PYCARD PYY RBCK1 RBM26-AS1 RBMY1E RCAN3 RCBTB2 RDH12 RETREG1 RHO RHOH RNF112 RNF144B RNF43 RNF6 ROCK2 RRM2 S100P SAMD11 SAMD7 SATB2-AS1 SCN3B SELENOP
SERPINA10 SERPINA3 SERPINA5 SERPINF1 SH2D6 SIGLEC1 SIX1 SLC1A4 SLC22A4 SLC25A21-AS1 SLC25A32 SLC37A2 SLC38A9 SLC5A4 SLC7A4 SLFN11 SLFN5 SLPI SMIM43 SMIM9 SNHG28 SPARC SPARCL1 SPP1 SPP2
SPTA1 SRP9 SRRM4 ST7L STRA6 STRA8 STX18-AS1 SUCO SULF1 SULT1C2 SYNPO2L SYT7 TAS2R14 TASL TBC1D22A-AS1 TBC1D27P TCEA1 TCEAL5 TET1 TEX12 TEX19 TEX36-AS1 TKTL2 TLCD2 TMEFF2
TMEM132D TMEM132D-AS1 TMEM229A TMEM255A TMOD2 TMPRSS13 TMPRSS15 TMTC1 TMX1 TOB2P1 TOM1 TPO TRAM2-AS1 TRAPPC13 TRDN TRIM17 TRIM6 TRPV4 TRUB1 TTLL7 TWIST2 UBE2B UBN2 UCHL1 UNC5C
USH1G VN1R5 VWF WNT3 WNT8A XCL2 XCR1 XK ZDHHC22 ZIC3 ZMYM6 ZNF189 ZNF266 ZNF358 ZNF550 ZNF620 ZNF800 ZNF827 ZP4

Down-regulated or lower (181):
GPR87, XAGE-4, GJA8, CSF2, TACSTD2, HSFY2, PTGS1, CLUL1, FMO1, MYEOV, GLYATL2, AMER3, B3GAT1, GALNT15, MATN1, SLC1A6, SPATA6L, ZNF682, RASGRF1, ZNF112, PGM5-AS1, RBM24, PACSIN1, NECTIN4, LOC100996385,
TCN1, TMEM259, LINC01346, CFAP144P1, GALNT8, SNX31, MARCHF4, LINC00663, NPPB, CNMD, CDR1, EDN1, SGPP2, NPCDR1, FGFBP2, GSG1, CLDN12, XRCC4, ASTE1, RNF157, APCDD1, PAPOLG, SNF8, SCEL, DEFB105B,
PI15, EYA4, RGS2, C1orf116, FGL1, NLRP3, ADHFE1, GAL3ST3, ETS1, CADM1, DTX2, ACSS1, PCAT4, LOC158435, C5orf46, FGF1, SLC46A1, TRAM1L1, IGKV3-20, MRGPRD, VWA5B1, ERC2, PRDM9, STAT5B, CETN4P,
ARSF, ADRA1A, TLR2, MED12, NT5C1B, RNF148, SPDYA, KRT75, PLK2, CATSPERQ, MYO3A, SEMA7A, ITGA10, ZIM2, MACC1, SLC12A6, EFEMP2, MIPEP, AVPR1A, LOC100507022, MASP1, ERICH3, SH2D5, PYDC1, TGM2,
RASA4CP, INSYN2A, CIDEA, SERTM1, OPN3, TRPM3, LOC645195, PAQR9, KRT83, MIER3, SLC40A1, COL12A1, MOK, SPANXA1, KRTAP2-3, COL6A3, CYP17A1, ICAM1, CAV2, CHRND, VAV2, SPI1, SELENOV, GFI1B, PLP1,
FAR2P1, SCN1B, TAT, MCF2L-AS1, PTPRR, COL2A1, DUSP26, CCN1, HOXB2, ZBED2, ITK, ENAM, NOCT, EXOC3-AS1, BTBD19, ARHGAP15, FETUB, CEACAM3, AKR1B10, ADORA2A-AS1, CHIC1, PARD3B, GLOD5, KCNH6, LINC00707,
ACTL7A, PLXNA2, GNA12, PPDPFL, CYP2C9, TAS2R50, RTN1, COL8A2, CDKN1A, PTH, CFTR, SIN3B, PLXDC2, CALML5, KRT34, RASSF5, SUN3, ACKR5, OR4S1, SLFN12, CCSAP, TRPM6, DEFB103B, COL21A1, APOBEC3H,
LINC01005, LRRC25, NDST4, LINC00311, SETMAR, CTSO
